Gene set: Vandetanib_A-427
Species: Homo sapiens
Database: Harmonizome dataset Tahoe Therapeutics Tahoe 100M Perturbation Atlas
Description: Vandetanib perturbation in A-427 cell line (Tahoe Therapeutics)
Set type: drug perturbation
Association: gene-drug perturbation associations by differential expression of gene following drug perturbation
Measurement: gene expression by RNA-seq

Increased expression (100):
- AREG (amphiregulin)
- SLC2A3 (solute carrier family 2 member 3)
- HSP90AB1 (heat shock protein 90 alpha family class B member 1)
- VMP1 (vacuole membrane protein 1)
- TOP2A (DNA topoisomerase II alpha)
- NPM1 (nucleophosmin 1)
- P4HA1 (prolyl 4-hydroxylase subunit alpha 1)
- FXR1 (FMR1 autosomal homolog 1)
- MMP12 (matrix metallopeptidase 12)
- PHLDA1 (pleckstrin homology like domain family A member 1)
- PABPC1 (poly(A) binding protein cytoplasmic 1)
- ERRFI1 (ERBB receptor feedback inhibitor 1)
- KIF5B (kinesin family member 5B)
- XPO1 (exportin 1)
- PCBP2 (poly(rC) binding protein 2)
- BIRC6 (baculoviral IAP repeat containing 6)
- PICALM (phosphatidylinositol binding clathrin assembly protein)
- CPOX (coproporphyrinogen oxidase)
- ECT2 (epithelial cell transforming 2)
- GPBP1 (GC-rich promoter binding protein 1)
- AKAP9 (A-kinase anchoring protein 9)
- TAF15 (TATA-box binding protein associated factor 15)
- PUM2 (pumilio RNA binding family member 2)
- PPP2R2A (protein phosphatase 2 regulatory subunit Balpha)
- ARL6IP1 (ARL6 interacting reticulophagy regulator 1)
- SEC31A (SEC31 homolog A, COPII component)
- BRWD1 (bromodomain and WD repeat domain containing 1)
- OGA (O-GlcNAcase)
- KDM4C (lysine demethylase 4C)
- MKLN1 (muskelin 1)
- ARID4B (AT-rich interaction domain 4B)
- ARB2A (ARB2 cotranscriptional regulator A)
- USP9X (ubiquitin specific peptidase 9 X-linked)
- ZCCHC7 (zinc finger CCHC-type containing 7)
- CDK19 (cyclin dependent kinase 19)
- SPAG9 (sperm associated antigen 9)
- ERO1A (endoplasmic reticulum oxidoreductase 1 alpha)
- KDM2A (lysine demethylase 2A)
- EPHA6 (EPH receptor A6)
- ETNK1 (ethanolamine kinase 1)
- TXNRD1 (thioredoxin reductase 1)
- PSME4 (proteasome activator subunit 4)
- PTGES3 (prostaglandin E synthase 3)
- CCNL1 (cyclin L1)
- EIF4A2 (eukaryotic translation initiation factor 4A2)
- SMG1 (SMG1 nonsense mediated mRNA decay associated PI3K related kinase)
- HERC4 (HECT and RLD domain containing E3 ubiquitin protein ligase 4)
- DCAF6 (DDB1 and CUL4 associated factor 6)
- PIK3C2A (phosphatidylinositol-4-phosphate 3-kinase catalytic subunit type 2 alpha)
- NF1 (neurofibromin 1)
- PJA2 (praja ring finger ubiquitin ligase 2)
- ADAM17 (ADAM metallopeptidase domain 17)
- PRKCI (protein kinase C iota)
- IPO7 (importin 7)
- HELZ (helicase with zinc finger)
- HSPA4 (heat shock protein family A (Hsp70) member 4)
- OXR1 (oxidation resistance 1)
- IL6ST (interleukin 6 cytokine family signal transducer)
- CKAP5 (cytoskeleton associated protein 5)
- TMEM41B (transmembrane protein 41B)
- CLDND1 (claudin domain containing 1)
- ANXA1 (annexin A1)
- KDM6A (lysine demethylase 6A)
- CEP192 (centrosomal protein 192)
- TNPO1 (transportin 1)
- LEMD3 (LEM domain containing 3)
- ROBO1 (roundabout guidance receptor 1)
- AFTPH (aftiphilin)
- CAMKMT (calmodulin-lysine N-methyltransferase)
- CARD16 (caspase recruitment domain family member 16)
- PLK2 (polo like kinase 2)
- NIPBL (NIPBL cohesin loading factor)
- CEP70 (centrosomal protein 70)
- IGF2BP3 (insulin like growth factor 2 mRNA binding protein 3)
- KRR1 (KRR1 small subunit processome component)
- THOC2 (THO complex subunit 2)
- CDC27 (cell division cycle 27)
- ANKRD17 (ankyrin repeat domain 17)
- CKAP2 (cytoskeleton associated protein 2)
- TAOK1 (TAO kinase 1)
- DKK1 (dickkopf Wnt signaling pathway inhibitor 1)
- ATP11B (ATPase phospholipid transporting 11B (putative))
- KLHL24 (kelch like family member 24)
- SMARCC1 (SWI/SNF related BAF chromatin remodeling complex subunit C1)
- PTEN (phosphatase and tensin homolog)
- EGLN1 (egl-9 family hypoxia inducible factor 1)
- TTC3 (tetratricopeptide repeat domain 3)
- SNCA (synuclein alpha)
- HUWE1 (HECT, UBA and WWE domain containing E3 ubiquitin protein ligase 1)
- RBPJ (recombination signal binding protein for immunoglobulin kappa J region)
- GIGYF2 (GRB10 interacting GYF protein 2)
- REL (REL proto-oncogene, NF-kB subunit)
- TBC1D32 (TBC1 domain family member 32)
- DNAJC5 (DnaJ heat shock protein family (Hsp40) member C5)
- KMT2C (lysine methyltransferase 2C)
- PDCD4 (programmed cell death 4)
- STAT3 (signal transducer and activator of transcription 3)
- LUC7L3 (LUC7 like 3 pre-mRNA splicing factor)
- RAB10 (RAB10, member RAS oncogene family)
- KDM3A (lysine demethylase 3A)

Decreased expression (100):
TMSB10, NLGN1, SEMA3A, PDE4D, VIM, CELF2, RPL35A, RPS8, PCDH7, RPS6, RPL37A, RPLP1, FTL, RPS19, RPLP2, RPL26, CNRIP1, ACTG1, TPT1, RPL23, HMGA2, RPS13, RPL34, RPL37, PTMA,
LRRTM4, RPS27A, RPL36, RPL5, RPL38, RPL11, DCBLD2, IMMP2L, RPS12, RPL19, HMGA1, RIMS2, GAPDH, RPL12, RPS29, RPL9, RPS2, HSP90AA1, EIF1, MACF1, RPS21, RPS16, MYL12B, TRA2B, SCD,
RPS27, RPS17, YBX3, RPS23, HMGB1, ZNF804A, CCND1, RAB7A, RPS3, RPL31, SMURF2, ANKS1B, RACK1, RPS10, CUBN, AHNAK, DPYD, FUS, RPS14, ERBB4, RPS5, RPL36A, RPS20, DNAH14, PDGFC,
BIRC3, EIF3A, RPS25, RPL17-C18orf32, YWHAB, HSPA5, PRRC2C, RPL27, SQSTM1, MTAP, RPS26, DLC1, RSL24D1, CALM1, MGAT4C, NME2, UBA52, RPS24, RAP1GDS1, RPL30, NAP1L1, TEAD1, GNAS, VTI1A, NABP1
